# CPC006 SW620 6H-BRD-K32536677-10.0

Organism: Homo sapiens
Source: Enrichr library LINCS L1000 Chem Pert
Set type: genes differentially expressed after treatment with a drug or compound
Resource: https://clue.io/

Up-regulated or higher (38):
ACTG1, AKR1C3, ATP1B1, BRD3OS, BZW1, CALM1, CALU, CCDC106, CEMIP2, CEP76, CNOT8, ETS1, GUF1, HMOX1, IGFALS, IL16, IL22RA1, INF2, ING1, IPO9, IQGAP1, KCNF1, KDM4B, LDAH, MEAK7,
MEIS3P1, MPZL1, MRPS16, NBR1, PHKA1, PIN1, PRPF4, PTPN21, RAB11B, ST8SIA2, TBC1D1, WSB1, YME1L1

Down-regulated or lower (20):
TMCC1, ASGR2, ATXN1, MLLT11, CYP3A43, FAM53B, CYP2A6, ADGRE5, DNAJB5, CASP10, EAF2, ABCC6, GM2A, BRCA2, IL13RA1, AKIRIN2-AS1, GABRR2, CNOT6, ADAM20, NALF2
